Organism: Mus musculus
Source: Enrichr library RNA-Seq Disease Gene and Drug Signatures from GEO
Set type: genes differentially expressed between conditions of a GEO RNA-seq study
Resource: http://www.ncbi.nlm.nih.gov/geo/

Up-regulated or higher (499):
Bltp1, 9030619P08Rik, Shfl, Aacs, Abca1, Abcb11, Abce1, Abhd2, Acaca, Acacb, Acat2, Acly, Acnat2, Aco1, Acot3, Acox2, Acsl3, Acsl5, Acsm1, Acss2, Actb, Actg1, Adh1, Adipor2, Adk,
Adra1b, Afmid, Agpat2, Agt, Ahctf1, Ahcy, Ahcyl1, Ahsg, Akr1c20, Akr1c6, Akr1d1, Alas1, Alb, Aldh1a1, Aldh1a7, Aldh1l1, Aldob, Als2, Amy1, Angptl3, Angptl8, Anp32a, Apcs, Apoa1, Apoa2,
Apoa5, Apoc1, Apoc3, Apoc4, Apof, Apoh, Apon, Aqp8, Arf1, Arhgef19, Asgr1, Asl, Atf5, Atl2, Atp2a2, Azgp1, B2m, B3galt1, B4galt1, Baat, BC005537, BC025446, BC029214, BC089597, Bche,
Bhmt, Bhmt2, Bsg, C1qb, C2cd2, C3, C4bp, C8g, Calm1, Calr, Caprin1, Cbr1, Ccni, Cct5, Cd164, Cd1d1, Cd302, Cd5l, Cd74, Cdo1, Cers2, Ces1c, Ces1d, Ces1g, Cfb,
Cfh, Cfi, Chka, Cish, Cldn1, Cldn2, Clec4f, Clock, Clpx, Cltc, Cnbp, Copz1, Coq8a, Cp, Cpb2, Crip2, Crls1, Crp, Csad, Csf1, Csf1r, Cth, Ctsb, Ctsc, Ctsh,
Ctss, Cxadr, Cxcl12, Cyb5a, Cyb5b, Cyp17a1, Cyp27a1, Cyp2a12, Cyp2b10, Cyp2c29, Cyp2c37, Cyp2c40, Cyp2c50, Cyp2c54, Cyp2c68, Cyp2c69, Cyp2c70, Cyp3a41a, Cyp3a41b, Cyp3a44, Cyp4f14, Cyp51, Cyp7a1, Dap, Dapk1,
Dbi, Dcn, Ddc, Ddx17, Ddx5, Dennd2b, Dhcr24, Dhcr7, Diaph1, Dmgdh, Dnaja1, Dnajc3, Dpys, Dynll2, Ebp, Edem1, Eef1a1, Eef1b2, Eef1g, Ehhadh, Eif1a, Eif4a1, Eif4g2, Eif5a, Elovl6,
Eno1, Enpep, Errfi1, Esr1, F2, Fabp5, Fads1, Fasn, Fbxo3, Fdft1, Fdps, Fetub, Fgf1, Fgl1, Fkbp4, Fmo1, Fmo5, Fpgs, Fth1, G3bp2, Gck, Gckr, Gdf15, Gk, Gldc,
Glud1, Gm10123, Gm10275, Gm15500, Mtrnr2l7, Gm28438, Gm29216, Gm7536, Gnmt, Gpd1, Gpld1, Gsta3, Gstm1, Gstm2, Gstm3, Gstt1, Gstt3, Gstz1, Gulo, H2-D1, H2-K1, Haao, Hacl1, Helz2, Hgd,
Hmgcr, Hmgcs1, Hnrnpab, Hnrnpc, Hnrnpf, Hp, Hpx, Hrg, Hsd17b7, Hsp90aa1, Hsp90ab1, Hsp90b1, Hspa5, Hspa8, Hspd1, Hsph1, Hyou1, Id3, Idh1, Idi1, Ifitm3, Igf1, Igfals, Igfbp1, Igtp,
Iigp1, Ildr2, Insig1, Insig2, Iqgap2, Irgm1, Itih1, Itih2, Itih3, Itih4, Itm2b, Khk, Kng1, Kng2, Kpnb1, Krt8, Larp1, Lasp1, Lect2, Lgals9, Lgalsl, Lipa, Lpl, Lrp5, Lrrc3,
Lrtm1, Lsr, Lss, Ly6e, Ly6a, Lyz2, Mal2, Manf, Map3k13, Mapkapk2, Mat1a, Mbl1, Mbl2, Mcfd2, Mdh1, Mgst1, Mocos, Mocs2, Morf4l2, Mpeg1, Mrap, Msmo1, mt-Co2, mt-Nd1, Mttp,
Mup18, Mvd, Myo1b, Naca, Net1, Nfil3, Ninj1, Nrn1, Nsdhl, Nt5e, Onecut1, Onecut2, Orm1, Ormdl3, P4hb, Papss2, Paqr9, Pcp4l1, Pcsk9, Pdia3, Pdia4, Pdk1, Pgk1, Pid1, Pik3r1,
Pklr, Plcxd2, Pm20d1, Pmvk, Pnkd, Pnp, Pnrc1, Pon1, Ppia, Ppp1r10, Ppp1r3b, Prdx1, Prkar2a, Prlr, Prodh, Psen2, Pter, Ptma, Pxmp4, Pygl, Qdpr, Qsox1, Rack1, Rbm3, Rdh11,
Rgn, Rnf125, Rnf144b, Rorc, Rpl10, Rpl10-ps3, Rpl10a-ps1, Rpl11, Rpl13, Rpl13a, Rpl14, Rpl17, Rpl19, Rpl21, Rpl23, Rpl23a, Rpl24, Rpl26, Rpl3, Rpl30, Rpl32, Rpl34, Rpl36al, Rpl39, Rpl4,
Rpl41, Rpl6, Rpl7, Rpl7a, Rpl8, Rpl9, Rplp0, Rplp1, Rpn1, Rps10, Rps12, Rps13-ps1, Rps15, Rps17, Rps18, Rps2, Rps20, Rps23-ps1, Rps24, Rps25, Rps27a, Rps3, Rps3a1, Rps4x, Rps5,
Rps6, Rps7, Rps8, Rps9, Rpsa, Rrbp1, Rsrp1, S100a10, S1pr1, Sar1b, Sc5d, Scd1, Sdc1, Sdr42e1, Sdr9c7, Sec14l2, Sec31a, Sel1l, Serp1, Serpina10, Serpina1c, Serpina3k, Serpina3m, Serpina4-ps1, Serpinc1,
Serpinf1, Sh3pxd2a, Shmt1, Sigmar1, Slc10a2, Slc16a1, Slc16a5, Slc22a26, Slc25a15, Slc25a5, Slc29a1, Slc30a10, Slc34a2, Slc45a3, Slc6a13, Slco2a1, Socs2, Sod1, Sord, Spcs2, Sqle, Srebf1, Srebf2, Srsf1, Srsf3,
Srsf6, Ssr1, St3gal1, St3gal4, Stip1, Stra6l, Sult1a1, Sult1d1, Sult3a1, Surf4, Syvn1, Tab2, Tars1, Tex2, Tfrc, Tgm2, Thrsp, Tkfc, Tm7sf2, Tmem135, Tmem14c, Tmem254, Tmem37, Tmsb4x, Tns1,
Tpi1, Tpt1, Trf, Trim2, Tsc22d3, Tsku, Tst, Ttc36, Ttpa, Tuba1c, Tuba4a, Tubb2a, Tubb4b, Txn1, Ubc, Ubqln1, Ubr4, Ubxn4, Ugt1a5, Ugt2a3, Ugt2b1, Ugt2b34, Vegfa, Zfp36l1

Down-regulated or lower (497):
Ces3a, Cat, Nfix, Abca6, Chd9, Acy3, Per3, Pcx, Coq10b, Acsf2, Ngef, Chuk, Ephx2, Slc4a4, Ppara, GM15662, Slc25a47, Ces2c, Man2a1, Gstt2, Aldh6a1, Hykk, Upp2, F11, Sdha,
Slc40a1, Bdh1, Rcl1, Hmgcl, Rbp4, Zfand6, Gjb2, Fga, Fads2, Reep6, Zcchc24, Lars2, Dhrs7l, Slc38a3, Epas1, Aqp9, Aldh3a2, Cmah, Adh4, Morf4l1, Acad11, Chpt1, Nat8f2, Hal, Azin1,
Depp1, Nat8f1, Etfdh, Acbd5, mt-Atp6, Ctsl, Hpd, Ppm1k, Ddt, Serping1, Os9, Mup3, Eif4a2, Selenbp2, Sgk2, Lhpp, Abcc3, Creg1, Cyp2e1, Ogdh, Ech1, Abcb4, Cyp4a10, Fbxo31, Eif4b,
Dbp, C2, Eif1, Fgb, Fbxo21, Tef, Hsd17b4, Plxnb2, Klhl21, Retreg1, Rxra, Apoc2, Hjurp, Rab43, Ceacam1, Ugt2b36, Apob, Dpyd, Slc17a2, H6pd, Mtss1, Slc37a4, Gne, Acadl, mt-Atp8,
Ces2a, Otc, Arrdc3, Tmed5, Creb3l3, mt-Cytb, Atp5f1a, Map1lc3b, Bckdha, Usp2, Amdhd1, Cps1, mt-Nd4, Ass1, Acaa1b, Akr1c14, Fcgrt, Pim3, Ndrg2, Proc, Gabarapl1, Ghitm, Serpina3n, Atp5f1b, Slc2a2,
Ddb1, Agpat3, Dhdh, Sptbn2, mt-Nd5, Rmnd5a, Abcd3, Ttc7, Mup19, Abcc6, Retsat, Stard5, Slco1a1, Il17ra, Eif4g1, Ptprf, Tbcel, Txnip, Aadac, Nr1d1, Pex6, Lonp2, Mgrn1, Eci2, Mafg,
Col14a1, Plekha6, Lpin1, Hsd17b11, Slc1a2, Gc, Got2, Fech, Mup15, Mmd, Scarb2, Lrp1, Gcgr, Hectd1, Saa1, Prdx5, Ftl1, Cyp1a2, Gls2, Mlycd, Slc25a22, Sdc4, Eef2, Crot, Cyp2f2,
Rnf152, Serpina7, Rnf19b, Bgn, Nherf1, Lamp1, Klkb1, Wdtc1, Hoga1, Ubb, Plin2, Gclc, Apoe, C130074G19Rik, Tymp, Pabpc1, Bbox1, Vnn1, Herpud1, C8a, Myo18a, Dcaf11, Enpp3, C2cd2l, Hdac11,
Nr2f2, Pigr, mt-Nd6, Fnip1, Stbd1, Sgms2, Narf, Oaf, Mknk2, Camk2n1, Serpina1d, Cyp2c23, Abca8a, Dio1, Serpina1a, Hsd3b3, Msrb1, Klf9, Arhgef12, Ftcd, Vwa8, Gpt2, Anxa7, Aldh4a1, Bfar,
Acaa1a, Slc7a2, Grina, Selenop, Plg, Tspan12, Slc25a13, C6, Aldh7a1, Oaz1, Slc10a1, Abat, Acsl1, Ulk1, Mug1, Coasy, Qprt, Ephx1, Ap2m1, Hadha, Gm8893, Pbld2, Agxt, Ndufv1, Fzd4,
Erbb3, Nr1i3, Jade1, Pcsk6, Cyp2d9, Pik3ap1, P2rx4, Igfbp2, Mup20, Cyp3a25, Ca3, Ptms, Clu, Slc16a2, Mia3, Lims2, Mup10, Chdh, Sirt3, Nox4, Etnppl, Slc38a4, mt-Nd2, Nbr1, Fn1,
Ugt2b5, Gstp1, Acads, Tns2, Cfhr1, Ugp2, Rapgef4, Amacr, Cyp3a11, Cox6a1, Ilrun, Cnppd1, Mup7, Hamp, Hsd3b7, Aldh9a1, Vtn, Arg1, Cyp8b1, Nhsl3, Cox4i1, Fabp1, C1s1, Acsm5, Anpep,
Uox, mt-Nd3, Angptl4, Gpx1, Gcdh, Bnip3, Pck1, Abcg5, Ctdsp1, Ltbr, Epb41l4b, Plpp3, Lpcat3, Acot12, Pank1, Kif1b, Tdo2, Lrg1, Keg1, Atp11c, Gpcpd1, Tmem106b, Acox1, Akr7a5, Pah,
Stard7, Por, Stard4, Cebpa, Mup1, Slc22a1, Aox3, Dgat2, Hadhb, Lima1, Prkd3, Tprkb, Hc, Klhl24, Apom, Selenoo, Pcbp2, Tat, Klf13, Slc25a42, Slco1b2, Insr, Cyp4v3, Cyp2d10, Slc8b1,
Inhbe, Rdh9, Cox8a, Ldhd, Phyh, Paqr7, Serpina6, Ugt3a1, Gpr146, F5, Grhpr, mt-Co1, Mup17, Bcar1, Acadvl, Clmn, Gfra1, H2-Q10, Ttc39c, Gns, Abcc2, Brap, Kat2b, Fgg, Mcm10,
Osbpl1a, Uqcrc1, St6gal1, Ugt1a6b, Sh3d19, Entpd5, Npr2, Calcoco1, Sun2, Etnk2, Osbpl9, Erbin, Gprc5c, Acadm, Aspg, Rdh7, Glo1, Hmgcs2, Gm4952, Gch1, Pgrmc1, Klf15, Ireb2, Gys2, Pnpla2,
Met, Kcnk5, Mup14, Col18a1, Arsa, Rgs16, Dedd2, C4b, Eepd1, Slc25a10, Scp2, Aldh2, Tmbim6, Vcp, Slc12a4, Ttr, Nudt7, C1ra, Xylb, Klhdc7a, Scamp1, Abcg8, Chchd10, Arl6ip1, Slc35d1,
Tgoln1, Lpin2, Saa4, Acat1, 2900026A02Rik, Sephs2, Pdk2, Igfbp4, Ak2, Deptor, Sult2a8, Cyp7b1, Epn1, Acsm3, Rassf3, Npc1, Ube2h, Cyp2a4, Furin, Sds, Serpinf2, Saa2, Mup11, Tlcd4, Mup16,
Fh1, Nr1d2, Hpn, Eva1a, Mia2, Fbp1, Suclg1, Slc27a2, Cyp4a14, Gnat1, mt-Nd4l, Atp1a1, Serpina1b, Cbs, Pzp2, Gna12, Cyp2a5, Glyat, Oplah, Lrp4, Adi1, Cpt1a, Atg2a, Decr1, Decr2,
Hsd17b6, Gpt, Ces1f, Elovl2, Cyp4a12a, Tmt1a, Mafb, Ak4, Lifr, Bhlhe40, Cyp2c67, Oat, Hao1, Acaa2, mt-Co3, Mug2, Egfr, Inmt, Pcsk4, Scap, C9, Fhip2a

Gene list: Bmal1 Liver Knockout ZT8 GSE70497
Study: GSE70497
